BRD-K02641134_2-(4-(tert-butyl)benzamido)-4-chlorobenzoic acid KUC105998N_A549_24.0_h_10.0_um
Homo sapiens, Harmonizome dataset LINCS L1000 CMAP Signatures of Differentially Expressed Genes for Small Molecules

Set type: small molecule perturbation
Association: gene-small molecule associations by differential expression of gene following small molecule perturbation
Measurement: gene expression by L1000 assay

Increased expression (63):
- F13A1 (coagulation factor XIII A chain)
- NRGN (neurogranin)
- RGCC (regulator of cell cycle)
- MAFB (MAF bZIP transcription factor B)
- A2M (alpha-2-macroglobulin)
- PRUNE2 (prune homolog 2 with BCH domain)
- POLR2I (RNA polymerase II subunit I)
- HLA-B (major histocompatibility complex, class I, B)
- MS4A3 (membrane spanning 4-domains A3)
- CST6 (cystatin E/M)
- LAPTM5 (lysosomal protein transmembrane 5)
- OBSL1 (obscurin like cytoskeletal adaptor 1)
- PTPRN2 (protein tyrosine phosphatase receptor type N2)
- IGFBP5 (insulin like growth factor binding protein 5)
- FGG (fibrinogen gamma chain)
- PYCARD (PYD and CARD domain containing)
- SUPT4H1 (SPT4 homolog, DSIF elongation factor subunit)
- S100A8 (S100 calcium binding protein A8)
- FCGBP (Fc gamma binding protein)
- CCR2 (C-C motif chemokine receptor 2)
- COL1A2 (collagen type I alpha 2 chain)
- KRT19 (keratin 19)
- XIST (X inactive specific transcript)
- S100P (S100 calcium binding protein P)
- FCN1 (ficolin 1)
- CLEC3B (C-type lectin domain family 3 member B)
- CALR (calreticulin)
- CCL4 (C-C motif chemokine ligand 4)
- PEG3 (paternally expressed 3)
- RNASE6 (ribonuclease A family member 6)
- TACSTD2 (tumor associated calcium signal transducer 2)
- ENTPD1 (ectonucleoside triphosphate diphosphohydrolase 1)
- MGP (matrix Gla protein)
- HLA-C (major histocompatibility complex, class I, C)
- SERPINA1 (serpin family A member 1)
- CX3CR1 (C-X3-C motif chemokine receptor 1)
- HP (haptoglobin)
- HOMER3 (homer scaffold protein 3)
- PFDN5 (prefoldin subunit 5)
- DENND2D (DENN domain containing 2D)
- FGL2 (fibrinogen like 2)
- SERPINF1 (serpin family F member 1)
- ARG2 (arginase 2)
- RPL10 (ribosomal protein L10)
- TF (transferrin)
- PDLIM3 (PDZ and LIM domain 3)
- TTN (titin)
- CD74 (CD74 molecule)
- CD14 (CD14 molecule)
- MNDA (myeloid cell nuclear differentiation antigen)
- CRISP3 (cysteine rich secretory protein 3)
- GABRE (gamma-aminobutyric acid type A receptor subunit epsilon)
- GNA15 (G protein subunit alpha 15)
- ACP5 (acid phosphatase 5, tartrate resistant)
- CLEC2B (C-type lectin domain family 2 member B)
- LPAR6 (lysophosphatidic acid receptor 6)
- HCAR3 (hydroxycarboxylic acid receptor 3)
- 1060P11.3
- LY6H (lymphocyte antigen 6 family member H)
- NPY1R (neuropeptide Y receptor Y1)
- HYOU1 (hypoxia up-regulated 1)
- CHST1 (carbohydrate sulfotransferase 1)
- S100A9 (S100 calcium binding protein A9)

Decreased expression (105):
ABCC3, OAS3, SMAD2, CDK4, CARMIL1, NETO2, BRCA1, RCAN1, LYPLA1, NKTR, CCND3, CYP1B1, MT1M, SF1, GLS, ATF5, TNFAIP6, IRS1, PDGFC, DCK, IGF1, IFI6, BICC1, SMS, MSH6,
USP1, IFIT1, PLS1, CXCL13, PEG10, SKP1, NAT1, GNPTAB, BST2, IFIT3, WSB2, SLC7A1, PLEKHB2, RAB9A, BASP1, LGR4, FSD1, EIF1AY, KIF14, ZBTB38, KRT17, WASHC4, RAPGEF2, SLC26A2, CCN2,
HOXC6, CRIM1, ECPAS, PRPF4, MAP7, HOXB7, CA12, SLC25A46, ID3, KPNB1, SPEN, RSAD2, KIF23, PBK, FOLR1, DPYSL2, NUP62, SLC75A1, PHF20, MARCKS, EIF5A, KRT14, MFHAS1, RAB14, TUBB2B,
SPIN1, MPZL1, ELP1, NEFH, UGCG, TOP2A, MET, DLC1, CPS1, AKAP7, SLC27A2, UCHL1, KYNU, EPB41L4B, TM4SF1, MRPL19, FSCN1, PPARG, SFN, HERC6, FAH, SLC35E3, ABHD2, PIK3C2A, KIF2C,
DDX60, TLE1, CYFIP2, DDX3Y, PTP4A2
